# AA-34-SG19_10uM

Organism: Homo sapiens
Source: Harmonizome dataset NIBR DRUG-seq U2OS MoA Box Gene Expression Profiles
Set type: drug perturbation
Association: gene-drug perturbation associations by differential expression of gene following drug perturbation
Measurement: gene expression by RNA-seq

Dose=10uM, Abitesartan, Angiotensin AT1 Antagonists targeting AGTR1 (Novartis, 176863)

Increased expression (14):
- APRT (adenine phosphoribosyltransferase)
- RPL35 (ribosomal protein L35)
- RPL28 (ribosomal protein L28)
- HSPB1 (heat shock protein family B (small) member 1)
- RPL31 (ribosomal protein L31)
- SMYD3 (SET and MYND domain containing 3)
- TMEM258 (transmembrane protein 258)
- RPL36 (ribosomal protein L36)
- RNASEH2C (ribonuclease H2 subunit C)
- RPL23 (ribosomal protein L23)
- ELOB (elongin B)
- PPDPF (pancreatic progenitor cell differentiation and proliferation factor)
- RPL37 (ribosomal protein L37)
- ZNF740 (zinc finger protein 740)

Decreased expression (2):
GOLGA4, NUMBL

Link: https://pubchem.ncbi.nlm.nih.gov/compound/176863
